Set: LJP005 PC3 24H-dasatinib-1.11
Species: Homo sapiens
Database: Enrichr library LINCS L1000 Chem Pert
Set type: genes differentially expressed after treatment with a drug or compound
Resource: https://clue.io/

Up-regulated or higher (58):
- LPAR6 (lysophosphatidic acid receptor 6)
- PNRC1 (proline rich nuclear receptor coactivator 1)
- FZD7 (frizzled class receptor 7)
- IFI6 (interferon alpha inducible protein 6)
- CADPS2 (calcium dependent secretion activator 2)
- FEZ2 (fasciculation and elongation protein zeta 2)
- SCML1 (Scm polycomb group protein like 1)
- TXNIP (thioredoxin interacting protein)
- DDX3X (DEAD-box helicase 3 X-linked)
- IGFBP2 (insulin like growth factor binding protein 2)
- GSTK1 (glutathione S-transferase kappa 1)
- ERBB2 (erb-b2 receptor tyrosine kinase 2)
- CHI3L1 (chitinase 3 like 1)
- EHD3 (EH domain containing 3)
- TRIM2 (tripartite motif containing 2)
- RBM47 (RNA binding motif protein 47)
- ACADVL (acyl-CoA dehydrogenase very long chain)
- GATA2 (GATA binding protein 2)
- TRIB2 (tribbles pseudokinase 2)
- DYNLT3 (dynein light chain Tctex-type 3)
- AGR2 (anterior gradient 2, protein disulphide isomerase family member)
- TBC1D4 (TBC1 domain family member 4)
- ETV1 (ETS variant transcription factor 1)
- SLC25A6 (solute carrier family 25 member 6)
- AZGP1 (alpha-2-glycoprotein 1, zinc-binding)
- C5 (complement C5)
- CDKN2A (cyclin dependent kinase inhibitor 2A)
- ASRGL1 (asparaginase and isoaspartyl peptidase 1)
- SLC5A6 (solute carrier family 5 member 6)
- SYNM (synemin)
- N4BP2L2 (NEDD4 binding protein 2 like 2)
- SPON2 (spondin 2)
- PDLIM5 (PDZ and LIM domain 5)
- RGS2 (regulator of G protein signaling 2)
- SMC1A (structural maintenance of chromosomes 1A)
- TSPAN13 (tetraspanin 13)
- GOLGA8B (golgin A8 family member B)
- DUSP4 (dual specificity phosphatase 4)
- ALDH3A2 (aldehyde dehydrogenase 3 family member A2)
- GDF15 (growth differentiation factor 15)
- RARRES1 (retinoic acid receptor responder 1)
- RBM39 (RNA binding motif protein 39)
- STEAP1 (STEAP family member 1)
- CDK5RAP3 (CDK5 regulatory subunit associated protein 3)
- TRIB1 (tribbles pseudokinase 1)
- MLPH (melanophilin)
- MYO5C (myosin VC)
- ALDH1A1 (aldehyde dehydrogenase 1 family member A1)
- GOLGA8A (golgin A8 family member A)
- TNFRSF21 (TNF receptor superfamily member 21)
- TFAP2C (transcription factor AP-2 gamma)
- ACP6 (acid phosphatase 6, lysophosphatidic)
- DEPTOR (DEP domain containing MTOR interacting protein)
- TFF1 (trefoil factor 1)
- SPRY4 (sprouty RTK signaling antagonist 4)
- PROM1 (prominin 1)
- RPL10 (ribosomal protein L10)
- TARBP1 (tRNA guanosine 2 -O-methyltransferase TARBP1)

Down-regulated or lower (61):
ABCC5, ADIRF, ARL4C, BCAT1, BMP2, BTG3, CALD1, CAV1, CAV2, CCP110, CD9, COL5A2, CXCL8, DSE, EGFR, EIF1AY, ERAP2, ETS1, FAS, FEZ1, FGFR3, FSD1, FXYD6, GLIPR1, HMOX1,
ID3, IGFBP3, INAVA, JADE2, KRT17, KRT20, KRT5, LAMB3, ME2, MICAL2, MLLT11, MMP10, NGRN, NTRK2, PTHLH, RAB11FIP1, REG1A, REG1B, RIOK3, RRAD, RRAS2, S100A2, SESN1, SFN, SIK1,
SNAI2, SOCS2, SPINK2, SPP1, SSBP2, SYT1, TCFL5, TGFB2, TNFAIP6, TUBB6, UCHL1
